GLTP
Homo sapiens, Harmonizome dataset CM4AI KOLF21J CRISPRi Gene Perturbation Atlas

glycolipid transfer protein. The protein encoded by this gene is similar to bovine and porcine proteins which accelerate transfer of certain glycosphingolipids and glyceroglycolipids between membranes. It is thought to be a cytoplasmic protein. [provided by RefSeq, Jul 2008] (NCBI Entrez Gene Database, 51228)

Set type: gene perturbation
Association: gene-gene perturbation associations by differential expression of gene A following perturbation of gene B
Measurement: gene expression by RNA-seq

Increased expression (208):
AGTR1 TMEM191B PAX7 CEP295NL SIGLEC7 ASB10 ADH1A TAL2 OR2W3 SOX18 TRIM10 TNFRSF13B UCN NPAP1 ZNF503 AKR7L SDR9C7 BTN1A1 FABP1 PTGFR TRPV5 ADAMTSL5 ATOH8 DIO3 ETV7
CHRNB4 LOC105378220 RTP4 OR6J1 PMCH CRYGA MUC20 SFTPB ABCG5 TNFRSF9 GMFG CRX TMEM89 SOWAHB WNT8B BTBD16 LOC124905976 H1-6 STX11 SLC2A5 APOBEC3A ADRB3 TNFSF8 GRAP MYL10
VSIR ALPG EPCIP FAM240C INSYN1 CCDC188 H1-8 DIPK1C CCN6 DERPC TSPAN8 OR52E5 LY6K GOLGA6L4 DSG1 VSX2 FOXD1 ZNF436 IL36G OR2A1 HNF4A OR2AT4 OR2L2 ZNF705D OSTN
ACE2 PNPLA1 VCX3A SASH3 BARX2 CCR3 GPR75 TBC1D10C TRIM50 OR3A1 CHRFAM7A CEACAM16 FAM25C DRD2 TECRL SCN3A APBB1IP CHI3L2 DEFB119 THBD PCDHGB5 MAB21L1 KLHL41 GOLGA6A HMGCS2
LCN2 HSPA1L PLET1 RESP18 EDN2 TRADD APLNR HKDC1 LRRC46 ANKS4B KLK2 MAP6 KCNK16 FKBP1C RAB7B CNGB1 CHRDL2 NLRP6 NPY2R SLC17A3 GOLGA8K GOLGA8N GALNTL5 FOXS1 ANXA8
GBA3 CYP4B1 GPBAR1 DMRTC1 FOXP3 SLC4A1 TMEM45B CRYBA1 TGM4 PPP1R3A OR14J1 KRTAP8-1 SPHKAP PLA2G5 WFDC1 GABRR1 RBMS1 IRF3 DMC1 IGSF9 CCDC28B ZNF586 RARRES1 TMEM266 RCL1
SGO2 C12orf56 TPRN VPS37B MEA1 ASIP KAZN GPBP1 STK31 PAF1 CPNE1 ALK WAS NPFFR1 SPNS2 MCFD2 COL20A1 CFAP45 TRERF1 PRKAA1 TPCN2 ZNF830 SPA17 PHF24 TSPOAP1
RRAGC THRSP ACTL6A ANKRD24 VPS8 UPF3B DHX36 SGCD PIGB CALCOCO1 NPIPB2 MED7 PDE4A NEMP1 MATN1 SETDB2 PHACTR1 OS9 DTYMK TLN1 VPS13C COPS3 MRPS2 PAPPA TMEM209
MAFG NTAQ1 KATNIP PTPN5 RBM12 PGAP3 GRN PHLPP2

Decreased expression (97):
- TDRD10 (tudor domain containing 10)
- PPP1R3C (protein phosphatase 1 regulatory subunit 3C)
- FADS6 (fatty acid desaturase 6)
- ZFTRAF1 (zinc finger TRAF-type and ring finger containing 1)
- KHDC3L (KH domain containing 3 like, subcortical maternal complex member)
- TP53INP2 (tumor protein p53 inducible nuclear protein 2)
- SCIN (scinderin)
- MEIG1 (meiosis/spermiogenesis associated 1)
- CD226 (CD226 molecule)
- POPDC2 (popeye domain cAMP effector 2)
- SYTL4 (synaptotagmin like 4)
- MAGEB17 (MAGE family member B17)
- SPON2 (spondin 2)
- C9orf152 (chromosome 9 open reading frame 152)
- CELF6 (CUGBP Elav-like family member 6)
- AJM1 (apical junction component 1 homolog)
- DEPP1 (DEPP autophagy regulator 1)
- LOC122539214 (Zinc finger protein LOC122539214)
- BARX1 (BARX homeobox 1)
- PCDHA1 (protocadherin alpha 1)
- SYCP2 (synaptonemal complex protein 2)
- CIMIP4 (ciliary microtubule inner protein 4)
- ABCC9 (ATP binding cassette subfamily C member 9)
- CHADL (chondroadherin like)
- COLEC10 (collectin subfamily member 10)
- APOB (apolipoprotein B)
- ZPBP (zona pellucida binding protein)
- IL40 (interleukin 40)
- KLK6 (kallikrein related peptidase 6)
- RASGRP3 (RAS guanyl releasing protein 3)
- KLK5 (kallikrein related peptidase 5)
- SFRP5 (secreted frizzled related protein 5)
- IMPG1 (interphotoreceptor matrix proteoglycan 1)
- MYLK2 (myosin light chain kinase 2)
- GRAMD1C (GRAM domain containing 1C)
- COL11A2 (collagen type XI alpha 2 chain)
- CYP4X1 (cytochrome P450 family 4 subfamily X member 1)
- ZNF564 (zinc finger protein 564)
- HAPLN4 (hyaluronan and proteoglycan link protein 4)
- SAMD10 (sterile alpha motif domain containing 10)
- SORL1 (sortilin related receptor 1)
- PPP6R2 (protein phosphatase 6 regulatory subunit 2)
- ARPC4 (actin related protein 2/3 complex subunit 4)
- PANK4 (pantothenate kinase 4 (inactive))
- ELAVL3 (ELAV like RNA binding protein 3)
- CIAO2A (cytosolic iron-sulfur assembly component 2A)
- PYGL (glycogen phosphorylase L)
- SCOC (short coiled-coil protein)
- SENP3 (SUMO specific peptidase 3)
- SRRM2 (serine/arginine repetitive matrix 2)
- SBK2 (SH3 domain binding kinase family member 2)
- DACT1 (dishevelled binding antagonist of beta catenin 1)
- STK35 (serine/threonine kinase 35)
- NUTM2G (NUT family member 2G)
- ESF1 (ESF1 nucleolar pre-rRNA processing protein)
- NXT1 (nuclear transport factor 2 like export factor 1)
- LARP7 (La ribonucleoprotein 7, transcriptional regulator)
- RASA2 (RAS p21 protein activator 2)
- MYH7B (myosin heavy chain 7B)
- TEX46 (testis expressed 46)
- SMARCC1 (SWI/SNF related BAF chromatin remodeling complex subunit C1)
- GLTP (glycolipid transfer protein)
- WDR64 (WD repeat domain 64)
- CPVL (carboxypeptidase vitellogenic like)
- S100Z (S100 calcium binding protein Z)
- CTSO (cathepsin O)
- GIPR (gastric inhibitory polypeptide receptor)
- RWDD2B (RWD domain containing 2B)
- PKIB (cAMP-dependent protein kinase inhibitor beta)
- CREB5 (cAMP responsive element binding protein 5)
- FCRLB (Fc receptor like B)
- ZKSCAN2 (zinc finger with KRAB and SCAN domains 2)
- VIL1 (villin 1)
- PPIL6 (peptidylprolyl isomerase like 6)
- TADA2B (transcriptional adaptor 2B)
- B9D2 (B9 domain containing 2)
- DGKD (diacylglycerol kinase delta)
- XTBD1 (XRN2 binding domain containing 1)
- ZMPSTE24 (zinc metallopeptidase STE24)
- ABCE1 (ATP binding cassette subfamily E member 1)
- GOLGA6L7 (golgin A6 family like 7)
- UBA2 (ubiquitin like modifier activating enzyme 2)
- DNAJB7 (DnaJ heat shock protein family (Hsp40) member B7)
- IRX2 (iroquois homeobox 2)
- ZIM3 (zinc finger imprinted 3)
- TRIM52 (tripartite motif containing 52)
- C3orf70 (chromosome 3 open reading frame 70)
- SFRP1 (secreted frizzled related protein 1)
- PRMT1 (protein arginine methyltransferase 1)
- GALNT4 (polypeptide N-acetylgalactosaminyltransferase 4)
- CALCR (calcitonin receptor)
- TOM1L2 (target of myb1 like 2 membrane trafficking protein)
- RBBP7 (RB binding protein 7, chromatin remodeling factor)
- MGAT3 (beta-1,4-mannosyl-glycoprotein 4-beta-N-acetylglucosaminyltransferase)
- GFRA1 (GDNF family receptor alpha 1)
- TRAF3 (TNF receptor associated factor 3)
- RNF157 (ring finger protein 157)
